Gene list: BRD-K64857848_-666_MCF7_6.0_h_10.0_um
Species: Homo sapiens
Database: Harmonizome dataset LINCS L1000 CMAP Signatures of Differentially Expressed Genes for Small Molecules
Set type: small molecule perturbation
Association: gene-small molecule associations by differential expression of gene following small molecule perturbation
Measurement: gene expression by L1000 assay

Increased expression (118):
- ANOS1 (anosmin 1)
- TUBB3 (tubulin beta 3 class III)
- LRP4 (LDL receptor related protein 4)
- STXBP1 (syntaxin binding protein 1)
- NR4A2 (nuclear receptor subfamily 4 group A member 2)
- NCAM1 (neural cell adhesion molecule 1)
- LIPG (lipase G, endothelial type)
- HBEGF (heparin binding EGF like growth factor)
- GRN (granulin precursor)
- INSIG1 (insulin induced gene 1)
- ACKR3 (atypical chemokine receptor 3)
- DKK3 (dickkopf Wnt signaling pathway inhibitor 3)
- TUBB2A (tubulin beta 2A class IIa)
- H2BC21 (H2B clustered histone 21)
- NLRP2 (NLR family pyrin domain containing 2)
- MAF (MAF bZIP transcription factor)
- SGPP1 (sphingosine-1-phosphate phosphatase 1)
- TNS1 (tensin 1)
- MARCHF3 (membrane associated ring-CH-type finger 3)
- FEZ1 (fasciculation and elongation protein zeta 1)
- H2BC7 (H2B clustered histone 7)
- TKTL1 (transketolase like 1)
- H2AC6 (H2A clustered histone 6)
- QPCT (glutaminyl-peptide cyclotransferase)
- TXNIP (thioredoxin interacting protein)
- IDO1 (indoleamine 2,3-dioxygenase 1)
- WDR47 (WD repeat domain 47)
- HLA-DQA1 (major histocompatibility complex, class II, DQ alpha 1)
- AVPI1 (arginine vasopressin induced 1)
- NXN (nucleoredoxin)
- IFITM1 (interferon induced transmembrane protein 1)
- PCSK1 (proprotein convertase subtilisin/kexin type 1)
- CHGB (chromogranin B)
- ZNF331 (zinc finger protein 331)
- KLF4 (KLF transcription factor 4)
- MAN2A1 (mannosidase alpha class 2A member 1)
- VAMP3 (vesicle associated membrane protein 3)
- CLIC3 (CLIC family member 3)
- CITED2 (Cbp/p300 interacting transactivator with ED-rich tail 2)
- MAP1LC3B (microtubule associated protein 1 light chain 3 beta)
- SERPINB7 (serpin family B member 7)
- ZDHHC11 (zDHHC palmitoyltransferase 11)
- FUCA1 (alpha-L-fucosidase 1)
- LGALS4 (galectin 4)
- JAG1 (jagged canonical Notch ligand 1)
- SAT1 (spermidine/spermine N1-acetyltransferase 1)
- LPCAT1 (lysophosphatidylcholine acyltransferase 1)
- NT5E (5'-nucleotidase ecto)
- NPTX2 (neuronal pentraxin 2)
- SERPINI1 (serpin family I member 1)
- DUSP5 (dual specificity phosphatase 5)
- CD36 (CD36 molecule (CD36 blood group))
- ARG2 (arginase 2)
- FOXN3 (forkhead box N3)
- TNFSF9 (TNF superfamily member 9)
- GSTA4 (glutathione S-transferase alpha 4)
- LPIN1 (lipin 1)
- LGMN (legumain)
- ANKRD10 (ankyrin repeat domain 10)
- ASMTL (acetylserotonin O-methyltransferase like)
- FBXO21 (F-box protein 21)
- MMP12 (matrix metallopeptidase 12)
- CALM1 (calmodulin 1)
- PBX3 (PBX homeobox 3)
- H2BC5 (H2B clustered histone 5)
- CTH (cystathionine gamma-lyase)
- RPS6KA2 (ribosomal protein S6 kinase A2)
- NEB (nebulin)
- IGFBP5 (insulin like growth factor binding protein 5)
- TGFBI (transforming growth factor beta induced)
- KCNK3 (potassium two pore domain channel subfamily K member 3)
- GREM1 (gremlin 1, DAN family BMP antagonist)
- PTP4A1 (protein tyrosine phosphatase 4A1)
- H2BC4 (H2B clustered histone 4)
- SIK1 (salt inducible kinase 1)
- COG2 (component of oligomeric golgi complex 2)
- ALDH2 (aldehyde dehydrogenase 2 family member)
- ATP6V1D (ATPase H+ transporting V1 subunit D)
- NR4A3 (nuclear receptor subfamily 4 group A member 3)
- ITGA6 (integrin subunit alpha 6)
- PRUNE2 (prune homolog 2 with BCH domain)
- ALDOC (aldolase, fructose-bisphosphate C)
- SORBS1 (sorbin and SH3 domain containing 1)
- UNC13B (unc-13 homolog B)
- MXRA7 (matrix remodeling associated 7)
- TIPARP (TCDD inducible poly(ADP-ribose) polymerase)
- CXADR (CXADR cell adhesion molecule)
- CDKN1C (cyclin dependent kinase inhibitor 1C)
- TNNT1 (troponin T1, slow skeletal type)
- GSDMB (gasdermin B)
- POLR2L (RNA polymerase II, I and III subunit L)
- H1-2 (H1.2 linker histone, cluster member)
- TSPAN12 (tetraspanin 12)
- TM7SF2 (transmembrane 7 superfamily member 2)
- MAOA (monoamine oxidase A)
- GATA6 (GATA binding protein 6)
- CEMIP2 (cell migration inducing hyaluronidase 2)
- ZCCHC14 (zinc finger CCHC-type containing 14)
- MFAP5 (microfibril associated protein 5)
- IL1R2 (interleukin 1 receptor type 2)
- TUFT1 (tuftelin 1)
- CDH17 (cadherin 17)
- WASHC4 (WASH complex subunit 4)
- TPST2 (tyrosylprotein sulfotransferase 2)
- BSG (basigin (Ok blood group))
- EPAS1 (endothelial PAS domain protein 1)
- KLF5 (KLF transcription factor 5)
- GPNMB (glycoprotein nmb)
- MIR22HG (MIR22 host gene)
- VIM (vimentin)
- SMC6 (structural maintenance of chromosomes 6)
- 1060P11.3
- IDI1 (isopentenyl-diphosphate delta isomerase 1)
- FLNA (filamin A)
- KDM3A (lysine demethylase 3A)
- H2BC12 (H2B clustered histone 12)
- CALU (calumenin)
- FZD5 (frizzled class receptor 5)

Decreased expression (84):
ADGRG1, ADIRF, ALDH3B2, ANPEP, ANXA11, ATF1, B3GNT1, BHLHE41, CA12, CASP4, CX3CL1, DPYD, ECT2, ELF3, ESR1, EYA2, FHL2, GABPB1, GABRP, GALNT6, GRIA2, GSTO1, HES1, HOXB2, HOXB7,
ICAM2, IGF1R, INTS3, JADE2, KEAP1, KRT15, KRT19, KRT7, LGALS3BP, LMNB1, LTF, LYPLA1, MINDY1, MPPED2, MUC16, N4BP2L1, N4BP2L2, NCOA2, NIBAN1, NME4, NMI, NR2F1, NRIP1, NSMAF, NUP62,
NUP85, PARP2, PIGB, PLPP2, POLE2, PPP2R3C, PRR7, PTN, PUF60, RBMX, RFC3, RFX5, SCGB1D2, SEPTIN9, SLC11A2, SLC19A1, SLC2A10, SNRPE, SORBS3, SORL1, SPDEF, SPON2, STAT6, SUV39H1, TACSTD2,
TBC1D9, TCERG1, TM4SF1, TMT1A, TNFSF13, TPBG, VTCN1, WFDC2, XBP1
